Organism: Rattus norvegicus
Source: Enrichr library DrugMatrix
Set type: genes differentially expressed in rat or human cells and tissues after a compound
Resource: https://ntp.niehs.nih.gov/drugmatrix/

Up-regulated or higher (280):
A2m, Aadac, Aadat, Abhd2, Acly, Acsl4, Adh1c, Adhfe1, Afg3l2, Auh, Aifm1, Akap4, Aldh3a2, Aldh6a1, Amfr, Amigo3, Anapc11, Ang, Apcs, Apoa1, Apoa5, Apoc1, Arf4, As3mt, Atp5f1a,
Atp5f1c, Atp5mc1, Atp5mc3, Atp5mf, Atp6ap2, Atp6v0b, Baz1b, Bri3, C13h1orf115, C1qa, C1qbp, C2, Cavin3, Ccl6, Cd3d, Cd74, Cdc50a, Cdv3l1, Chchd3, Chdh, Chmp5, Churc1, Cideb, Clk4, Clta,
Cmbl, Cnn3, Comtd1, Cops4, Cops9, Cpt1a, Creld2, Cstb, Cxcl1, Cxxc5, Cyb5a, Cyp1a2, Cyp2c6, Cyp3a18, Cyp4f6, Cyp51, Cyp7a1, Ddx1, Decr1, Depp1, Dgat2, Dhrs1, Dnaja2, Dync1i2, Dync1li2,
Ece1, Echdc2, Eef1b2, Eif2s2, Eif5, Esd, Etf1, Etfb, F10, F5, Fabp1, Fabp7, Fads1, Fam111a, Fam120a, Fam98a, Farsb, Fetub, Fmo5, Fth1, Furin, Gars1, Gc, Glod5, Glul,
Grhpr, Gsr, Gsta3, Gstt3, Gys2, Hadh, Hbs1l, Hdip1, Hexa, Hnrnpm, Hp, Hprt1, Hspa5, Hspa8, Hypk, Icam1, Idi1, Ifrd1, Immt, Irak1, Itih4, Itpa, Jade1, Jpt2, Kdelr1,
Kdelr2, Lamp1, Lamtor2, Larp4b, Lipc, Lsm5, Man1a1, Manf, Marchf6, Mat2b, Mcee, Med4, Mfsd2a, Mgat4b, Mgmt, Mgst1, Mif, Mogs, Mrpl16, Mrpl53, Mrps30, Mrps33, Mrps35, Mtarc2, Ndufa3,
Ndufa5, Ndufb7, Ndufs2, Nipsnap3a, Nlgn2, Nme2, Npc2, Nqo1, Nrbp2, Nsun2, Nupr1, Os9, Pabir1, Pacc1, Pcbp1, Pck1, Pdia5, Pex5, Phb2, Plau, Plbd2, Plpp5, Popdc2, Ppa1, Ppcs,
Ppp2cb, Prkd3, Psma2, Psmb4, Psmd6, Psme2, Pts, Pxmp2, Pyroxd2, Ran, Rarres2, Rbbp7, Rbis, Rcl1, Rexo2, RGD1565157, Rida, Rmnd5a, Rnase4, Rnf128, Rnf139, Rnf19a, Rpl18, Rpl23, Rpl35a,
Rpl39, Rpl6, Rps10, Rps11, Rps15, Rps17, Rps20, Rps3a, Rps6, Rps8, Rrbp1, Rtcb, Sap18, Sar1b, Sec23b, Selenoh, Serbp1, Serp1, Serpina10, Serpina3n, Serping1, Sf3b2, Skap2, Slc22a1, Slc25a25,
Smim14, Son, Sorbs1, Spp2, Srd5a1, St3gal6, Stag1, Stard10, Stard7, Stat3, Stbd1, Sts, Stt3b, Sub1, Sult1a1, Sult2a1, Sumo3, Syvn1, Tacr1, Tars1, Tceal8, Tcp1, Tgoln2, Timm10, Tm9sf2,
Tmed7, Tmed9, Tmem134, Tmem147, Tmem150a, Tmem176a, Tmem183a, Tmem256, Tnfsf12, Tpt1, Trappc13, Tubb4b, Tyrobp, Uba2, Ubl3, Ugdh, UGT1A6, Uqcrc2, Uqcrh, Urah, Usf2, Usp33, Usp5, Vegfa, Vegfd,
Washc3, Wfdc2, Ywhag, Zc3h15-ps3, Zfand6

Down-regulated or lower (320):
Pnp, Mrps23, Tmt1a, Kcna2, Pdia3, Atp5f1d, Nudt7, Tsku, Pmvk, Serpind1, Hsd17b6, Inhbe, Slc37a4, Camk1, Mrps5, Luc7l2, Hao2, Sigmar1, Echs1, Havcr1, Cmc1, Clpx, Acaa2, Sdf2l1, Babam2,
Banf1, Nrep, Fmo3, Ctss, Slc6a13, Acads, Ppp1r3c, Psma6, Cfi, Nit2, Ubqln1, Swi5, Aif1, Masp2, Ugp2, Ca5a, Psma1, Hspb8, Fbp1, SULT1C1, Hoga1, Timm23, Slco1a1, Ehhadh, Sds,
Tsc22d1, Tbca, Sec11c, Acsl1, Adi1, RGD1565889, Sccpdh, Tmed2, Slc25a20, Isca2, Gda, Ube2b, Ces1e, Myd88, Cd1d1, Txn1, Clu, Cebpa, Acp2, Vtn, Slc25a3, Gstm1, Txnip, Spcs3, Atp5mc2,
Perp, Il1rap, Gckr, Lamp2, Ldhal1, Prdx2, Glyatl2, Kmt2b, Clec4f, Abcb11, Ebp, Rpsa, Herpud1, Acadm, Rbm8a, Pccb, Acox1, Hacl1, Mpst, Plpp3, Pemt, Pmpca, Ugt2b15, Retsat, Ak3,
Apoe, Tprg1l, Exosc4, Sult1e1, Comt, Pon1, LOC120101643, Selenof, Hal, Akr1c14, Rpl10a, Nnt, Lcat, Tmem205, Fasn, Gck, Pgk1, Sert1, Anp32a, Hrg, Cpq, Cd302, Enpp2, Mrpl9, Cd14,
Vps25, Gucy1b2, Baat, Plrg1, Akr1a1, Cycs, Timm8a1, Serpina3c, Prodh2, Hspe1, Igfbp3, Hsd17b2, Eci3, Bsg, Abhd14b, Rps19, C4bpb, Slc10a1, Nit1, Gjb1, Gnmt, Ppp2r1b, Ctsc, Tcea3, Haao,
Cyp2c11, Arf5, Atp5po, Dio1, Txndc12, Map2k5, Gsta2, Ndufb11, Tmem218, Npm1, Rbm25l1, Cbr4, Suclg1, Psma5, Smad5, Timm13, LOC498277, Abcc2, Csrp1, P4hb, Mrpl18, Sec11a, Klf9, Ptgr1, Fbxw5,
Cyp2a2, Dpyd, Ppif, Slc25a10, Amacr, Nsdhl, Dnajc3, Ddx6, Adh4, Ebpl, Cyp2c22, Ces1c, H1f0, Csde1, Crem, Atp5pb, Otc, Cyp3a23-3a1, Pecr, Crot, Avpr1a, Cpb2, Dhtkd1, Rab38, Hacd2,
Tmem126a, Mrfap1, Rab29, Slc22a18, Creg1, Acaa1b, Pdk1, C18h18orf32, Ncl-ps1, Akr1d1, Tuba1b, Ddc, Cdh17, Csad, Adipor2, C4bpa, Tent2, HSD3B, Tor1aip1, Pbld1, Ethe1, Itih3, Naxd, Hsd3b7, Slc38a3,
Abat, Selenop, Pgrmc1, Fgb, Ivd, Canx, Lsr, Acadl, Sparc, Bckdhb, Mterf4, Srsf5, Dpys, Slc27a2, Tm4sf4, Tmem14c, Tat, Prdx4, Ephx1, Plg, Ldha, Pklr, Fh, Fah, Cela1,
Psmc2, Acox2, Cope, Iah1, Adtrp, Selenbp1, Mpc1, Rcbtb2, Cept1, Nr1h4, Nae1, Psmg1, Selenow, RT1-Da, Ndufb10, Hmgcs1, Vkorc1, Nedd8, Stac3, Ahcy, Hpn, Cd63, Maob, Msmo1, Ca3,
Cyp2e1, Psmc1, Mrpl15, C9, Mst1, Cdc42, Cdo1, Gamt, Fbxo9, Gls2, Psma4, Thnsl2, Mtarc1, Prph, Eif2s1, Rbp1, Tmbim6, Pigr, Reep6, Kynu, Khk, Araf, Mtch2, Psmb7, Insig2,
Serpina3m, Dstn, Paxx, Ostf1, Pttg1ip, Mbl1, Alb, Rnh1, Unc5a, Pdia4, Shmt2, Slc7a9, Urod, Cth, Orm1, Lias, Slc2a2, Tram1, Dmgdh, Pdk2

Set: Carboplatin-14 mg/kg in Saline-Rat-Liver-0.25d
